# CREM KO MOUSE GSE29592 CREEDSID GENE 2558

Organism: Mus musculus
Source: Enrichr library TF Perturbations Followed by Expression
Set type: genes differentially expressed after knockdown, knockout, mutation or overexpression of the named gene
Resource: http://www.ncbi.nlm.nih.gov/geo/

Up-regulated or higher (244):
Aadac, Aadat, Abcb11, Acbd5, Acox2, Acsm1, Acvr1c, Acyp2, Adap1, Adh4, Agt, Aldh8a1, Aldob, Ambp, Angptl3, Apoa1, Apoa2, Apoa5, Apob, Apoc1, Apoc3, Apoh, Apol6, Aqp11, Arhgap5,
Arhgap6, Arid4b, Aspn, Atp13a3, Atrx, Azgp1, B3galt2, Baat, Bcap29, Bdp1, Bhmt, C1galt1, C4bp, Cav2, Cbs, Ccar1, Ccdc3, Ccdc66, Cd2ap, Cdc50a, Cdh6, Cdsn, Cfhr1, Cfi, Chm,
Cideb, Cimap1c, Clock, Cmtm8, Cntln, Cpn2, Cps1, Cwf19l2, Cyp27a1, Dbt, Dek, Dio1, Crp, Dmrt2, Dnajc21, Dnajc22, Dsel, Dynlt3, Dzip3, Echdc1, Eea1, Eif5b, Elovl6, Entpd8, Erbin,
Esf1, Fabp1, Fabp2, Fads3, Fah, Fbp1, Fcho2, Fga, Fgb, Fgg, Firre, Gcc2, Gdpd3, Gjb1, Gulp1, Gypc, H1f2, H4c9, Haao, Hamp, Hao1, Hddc3, Herc6, Hgd, Hmgn5,
Hnf4a, Hook3, Hoxc8, Hpd, Hpx, Hsd17b13, Hsd17b6, Hycc2, Ido2, Ifit1, Ifna16, Ift74, Ikzf5, Kif5b, Klhl24, Kng1, Lmbrd2, Lrch2, Lrrc58, Lrrcc1, Ltc4s, Luc7l3, Lztfl1, Malat1, Pcm1,
Mbl2, Mblac2, Mbnl2, Mecr, Meg3, Meiob, Mgam, Mgst2, Mia2, Mir10a, Mir200c, Mir29c, Mir379, Mir568, Mir99a, Mogat1, Mpp7, Mtarc1, Myl1, Mysm1, Nabp1, Nbeal1, Nfib, Nipbl, Nnmt,
Npr3, Nrip1, Nsdhl, Orm2, Otc, Pabpc4l, Pah, Palmd, Pals2, Pank3, Pbrm1, Pcmtd1, Phip, Pigr, Pkp2, Pla2g12b, Plg, Pmvk, Pnisr, Pnpla8, Polr1f, Rbp7, Pou2f1, Ppp4r3b, Prg4,
Prpf40a, Ptger3, Ptpn4, Pzp2, Rbm25, Reep6, Rgcc, Rgs5, Riok3, Rock1, Rock2, Rsbn1l, Saa2, Samd9l, Sclt1, Septin7, Serpinc1, Serpinf2, Sgcd, Sgk2, Slc10a1, Slc10a5, Slc15a2, Slc16a7, Slc17a2,
Slc17a3, Slc24a3, Slc27a2, Slc2a4, Slc2a5, Slc38a3, Slc6a13, Slf1, Smarca1, Smc4, Smc6, Sntb1, Spock3, Ssb, Stard4, Strbp, Thoc2, Thrb, Timp4, Tmed5, Tmem182, Tmem184c, Tmem196, Tmem79, Tmt1b,
Tpr, Trip11, Tshr, Ttr, Tut4, U2surp, Ube2v2, Ucp3, Ugt3a2, Uox, Vnn3, Vtn, Xiap, Ythdf3, Zc3h6, Zfc3h1, Zfp638, Zfx, ZNF292

Down-regulated or lower (210):
Abca6, Abhd2, Abr, Acan, Ace2, Acsbg1, Adamts1, Adipoq, Afap1l2, Afg2a, Ago1, Amotl2, Arpc5, Atp1b2, Bag3, Banp, Bcan, Brms1l, Cacna1h, Capg, Cbx4, Ccdc117, Ccl3, Ccn1, Cd163,
Cd38, Cdhr5, Cemip2, Cfd, Champ1, Chka, Chst11, Cnn2, Cpa4, Cpox, Ctps1, Cxcl14, Cxcr4, Cyp17a1, Cyp2e1, Dact1, Dcp1a, Ddit4, Dnaja1, Dnajb1, Dock1, Ecm2, Efhd1, Egfl6, Eid1,
Elmo1, Epha2, Ero1b, Ets2, Exoc1, F13a1, Fat1, Fkbp14, Fkbp5, Frmd6, Gabrg2, Gadd45b, Gata1, Gata3, Gem, Gimap4, Gjd2, Glb1l3, Gldn, Gpr137b, Gprc5b, Grk5, Gspt2, Gtf3c2, Gtf3c4,
Hao2, Heatr1, Hoxb8, Hspa1b, Hsph1, Ier5, Igf2r, Igfbp5, Il1b, Itga9, Itgax, Jam3, Jun, Kcnk1, Klhdc8a, Klhl23, Klhl29, Knop1, Lama1, Lats2, Lum, Mab21l2, Mamdc2, Mansc1, Mapt,
Mcm3, Mcm6, Mest, Mir369, Mir377, Mpeg1, Mtrr, Mycn, Myo19, Nek5, Neurl1b, Niban1, Npy1r, Nr4a1, Nt5c1a, Nt5dc3, Nt5e, Nudt11, Oca2, Olfml2a, Osgin1, Otud1, P4ha1, Paqr8, Per2,
Phospho2, Phox2b, Pigh, Pim1, Pip5k1b, Pla2g2f, Pla2g5, Plcl2, Plk2, Polh, Ppp1r17, Ppp1r21, Prcp, Prrg3, Psat1, Ptgis, Ptn, Pttg1, Qtrt2, Rab27a, Rab6b, Rai2, Rit2, Rragb, Rragd,
Rras2, Rspo3, Rtn4rl1, Scube3, Sde2, Serpina6, Sfrp1, Sh2d4a, Shh, Sik1, Simc1, Slc25a37, Slc38a1, Slc39a6, Slc40a1, Slc41a1, Slc41a3, Slc45a3, Slc7a1, Slc7a5, Slit1, Snord14e, Snord37, Snx6, Spart,
Spata13, Specc1l, Spin1, Srd5a1, Srsf3, Steap1, Stx7, Susd3, Sytl4, Tacr2, Taf1a, Tbx3, Tcaf2, Tex30, Tgfb3, Thbs1, Thumpd3, Tmem200a, Tmem255a, Tmem45b, Tnnt2, Tra2b, Trib2, Ublcp1, Ubr7,
Uchl1, Ucp1, Ugcg, Urb2, Uspl1, Vat1l, Vegfa, Vnn1, Wee1, Wwc1

Study: GSE29592
